# Non-Cpg Partially Overlaps Rett GSE123941 1

Organism: Mus musculus
Source: Enrichr library RNAseq Automatic GEO Signatures Mouse
Set type: genes differentially expressed between conditions of a GEO RNA-seq study

Up-regulated or higher (250):
4931422A03Rik, 5031439G07Rik, Abca1, Abca8b, AC149090.1, AC152063.15, Acr, Acsbg3, Adamts18, Adgrl2, Ago4, Amy1, Anapc15, Apbb2, Arhgap32, Arhgap6, Arhgef10, Asah2, Asph, Auts2, AW549877, B3galt1, Baz2b, Bcat1, Bche,
Bcl6, Bmp1, Bmper, C8b, Ca12, Cabyr, Ccdc186, Ccl17, Cd163, Cdc14b, Cdh4, Cdh6, Cdhr1, Chd7, Ciart, Cnr1, Cntln, Cntn5, Coil, Col25a1, Col4a2, Col6a2, Colgalt1, Coq8a, Coro6,
Cpxm2, Crybg3, Dab1, Ddb2, Ddit4l, Dgkg, Dhx32, Dlk1, Efnb2, Entrep2, Epb41, Epb41l3, Ephx1, Esrrb, Esrrg, Eya1, Fabp5, Fat1, Fbn1, Flnb, Fnip2, Fras1, Fryl, Galnt7, Gli3,
Gm11590, Gm13921, Gm15429, Gm15823, Gm20422, GM28048, Gm45007, Gm6308, Gm6498, Gm8545, Gm9930, Gpr26, Grm1, Gsg1l, Heg1, Helq, Hk3, Hmgb1-ps5, Hs6st3, Hsd3b4, Ints6l, Irak1, Itga6, Itga9, Jag1,
Kansl1l, Kcnrg, Kcnt1, Kera, Klf15, Klhl5, Klhl8, Krt12, Lacc1, Lama1, Lca5, Lgi3, Lifr, Limch1, Lpp, Lrrc32, Lrrtm4, Maf, Map3k20, Map7, Mccc2, Mcee, Mecp2, Mettl8, Mitf,
Mmp20, Mthfd1l, Mybpc1, Myo10, Myo1b, Myo5c, Ncapd2, Ncoa2, Negr1, Nfkbiz, Ngf, Niban1, Nmnat3, Notch2, Nrp2, Nsmce3, Nsun6, Ntng1, Numb, Nup35, Oacyl, Pacrg, Pacsin2, Pam16l, Pank1,
Papln, Parp8, Patj, Pcbp3, Pcnt, Pcx, Pdlim3, Peg3, Peli2, Pik3r1, Pisd, Pisd-ps1, Pitpnm2, Plag1, Plagl1, Plch2, Plekha5, Pon1, Popdc1, Postn, Potefam3e, Ppargc1a, Ppfibp1, Ppp4r1l-ps, Prkch,
Prkd1, Prtg, Ptpn13, Ptprg, Pvalb, Pxn, R3hcc1, Ralgapa2, Rasgrf2, Rbm20, Reck, Retreg1, Riiad1, Rnf144a, Rnf144b, Rora, RP23-416J8.1, Rtel1, Rtl1, Rufy1, Samd5, Sash1, Serinc5, Sesn1, Sez6,
Sfi1, Sfrp2, Sh3pxd2a, Six3, Slc10a4, Slc24a4, Slc26a5, Slc5a7, Slc9a8, Slco5a1, Slit3, Smad9, Snhg11, Sntg2, Snx9, Sorcs1, Sox1, Spmap2, Srrm2, Stac, Stat3, Stk33, Syde2, Syt2, Syt9,
Tbc1d30, Tcerg1l, Tdrd1, Tenm3, Tent5a, Tgfbr2, Tiparp, Tmem131l, Tmem94, Tmod1, Trmt9b, Trp53bp2, Trp53inp1, Tshz1, Unc5c, Usp2, Ust, Vmn2r27, Vwa8, Wnt2, Zbtb10, Zfp46, Zfp704, Zmat4, Zxdc

Down-regulated or lower (249):
Adam19, GM10717, Gm37317, Gm17091, Slc35d3, Wnt8b, Sertad4, Map2, Zp3r, Dsel, Glce, Tmem86b, Cfap47, Tmem35a, Unc13a, Zbp1, Ogn, Prkcg, 9330159F19Rik, Paip1, Chil5, Frmd3, Nrsn1, Pfkp, Gpr55,
Gm10109, Ide, Zdhhc14, Zfp493, Itga10, Grap2, Man1a2, Mamld1, Gm5891, Trib2, Atg9b, Syncrip, Oprm1, Plppr1, Mcemp1, Ephb1, Zbed6, Col20a1, Fnbp1l, Gulp1, Mnmip1, Chd3, Gm14399, Med15, Megf6,
Gm10662, Gm15352, Gpr149, Slc4a7, Wwc1, Fam241a, H60b, Gm18190, Sema3f, Sp110-ps2, Dbpht2, Gm12993, Hmox1, Tle2, Scml2, Morc2b, C2cd4c, Dok3, Fgf11, Gm17541, Strit1, Gap43, Prdx1, Rimbp3, Htr2c,
Tchh, Mpi, Gria1, Cyp2s1, Slc29a4, Klhl1, Rhbdl3, Bcl9l, Atp6-ps, Adam7, Alms1-ps2, Cbfa2t3, Cpne6, Klf10, Rtl9, Hivep2, Ears2, Pias2, Nkain2, Capn12, Gm9742, Adamts19, Lrp13, Nucb2, Cd55b,
Ssc5d, Trim71, Vcan, Cryab, Gm8281, Slc29a1, Rph3a, Plekhn1, Islr2, Slc28a1, Bdh2, Septin1, Ddr1, Cxxc4, Nrxn3, Gm15470, Xpr1, Igsf21, Oprk1, Dnai4, mt-Nd4, Arf6, Ankfn1, Synpr, Myo3b,
Timm8a1, Fancd2, Trpc7, Smpdl3a, Nrep, Shisa3, Myh7, Zfp955a, Sox11, Gm6123, Hmcn2, Krt9, Tmc4, Skap2, Rara, Tmem140, Slc16a11, Slc26a10, Btaf1, Adamts4, RP23-253I14.4, Fgfbp3, Ptpn12, Ccdc88c, Slc35f3,
Prrt1, Snca, Col11a2, Strip2, Robo3, Zfp472, Sytl5, Gadd45g, 4933407L21Rik, Gm17100, Adgrg1, Plekhg4, Man1a, Cspp1, Kirrel1, 4933427D14Rik, Gm14581, Rab26, Med14, Pgap1, Iglon5, Muc15, Rab5a, Spint1, Gm12937,
Cd55, Neto2, Rbpms, N4bp2, Adam8, Kcng1, Pcdhb4, Ier3, Gm14620, Zfp945, Skil, Col7a1, Zfp971, Rps20, Abce1, Pde7b, Igsf9b, Tle6, Odc1, Atp6v1h, Kcna4, Fxyd7, Gm3636, Orai2, Lyzl6,
Efnb3, Cnot6l, P3h3, Ccdc13, Rapgefl1, Gm9057, Arhgdib, Esf1, Gpx7, Klhl23, Dnajb11, Krt77, Gm45226, Col9a3, Gm7361, Ascc3, Slc37a1, Hpcal4, Nup210l, Heatr1, Opn1mw, Gm14832, Rpl31-ps12, Gucy1a1, Ccl21b,
Cacnb3, Fxyd5, Abcc6, H2-DMb1, Thbs3, Marchf4, Baiap3, Mageb16, Ciapin1, Nbl1, Socs2, Tcfl5, Zfp668, Spag6l, Plek, Zmym1, Gm8108, Shank2, Prkar2a, Hrh1, Plxdc1, AW551984, Pip4p2, Klhl3

Study: GSE123941
